Gene set: CPC004 HA1E 6H-sappanone a trimethyl ether-10.0
Species: Homo sapiens
Database: Enrichr library LINCS L1000 Chem Pert
Set type: genes differentially expressed after treatment with a drug or compound
Resource: https://clue.io/

Up-regulated or higher (46):
ALDH6A1, ALDOB, AMT, AMZ2, ANKRD12, APOE, ARFIP2, ATP6V1E1, CACTIN, CASKIN2, CD55, CD81, CEP104, CEP97, CHORDC1, CIB2, CLN3, DCLK1, DDX18, DDX19A, DICER1, DNAAF2, DNAH3, DNAJC9, DTL,
ELF5, EP300, ERG, FOXC2, GINS2, GSK3A, HHLA1, HSP90B1, HSPH1, IGHM, ITPR2, JPT2, KRT5, NOL7, POLD4, PTK2B, SLC19A4P, SMC1A, SYNGR3, WDR26, ZNF586

Down-regulated or lower (50):
ABCB6 ABCC6 ADH5 APMAP ATP2A3 ATXN10 BATF BIN3-IT1 BZW1 CARMIL1 CCHCR1 CHAT COCH COL4A3 COPS7B COPS8 DDB1 DDX18 DR1 EPM2A ETF1 ETV5 FAIM GJD2 H4C4
HCN2 IL22RA1 KAT8 KATNA1 KIR3DL1 LDAH MAPKAPK2 MYO1F NFIB NUS1P3 PATJ PPP2R5D PRKCI PSMD9 PTPN13 RAC2 RECK SPAG7 TMEM230 TP53BP1 TRAM2 UBQLN2 XBP1 ZNF132 ZNF83
